CCT-018159
Homo sapiens, Enrichr library LINCS L1000 Chem Pert Consensus Sigs

Set type: genes differentially expressed after treatment with a drug or compound
Resource: https://maayanlab.cloud/sigcom-lincs/#/Download

Up-regulated or higher (243):
ACSM3, ABHD4, BEX4, PRSS16, DEFB1, CSNK1G3, WFDC2, CNPY3, TOX, KCNS3, PCSK6, SLIT2, KRT19, MECOM, DNAJA1, ZNF165, TARP, BRD8, ISG15, OBSL1, ADGRG6, RPS27L, OLFML3, HSPH1, RBM47,
CACYBP, PSMD10, PDIA3, MAOA, RHOF, DENND2D, SLC38A4, IFIT1, NEFH, HSP90AB1, PFDN4, CSDE1, DAZAP2, GABARAPL1, HAMP, EGFL6, DAPK1, ASS1, CX3CR1, EPCAM, NUP50, SULT1A2, UBFD1, RPA3, ANXA10,
EIF4B, CYB561, HTATIP2, GLUL, MYO6, HSPA6, HOXB13, SELENOW, DNAJB1, TSPYL5, SPINT1, SLC12A7, FCGRT, NR2F2, CBS, KIF1A, WWP2, KIAA0232, FBXL2, TSPYL4, ANXA3, STAT6, STK26, SPATA20, CCNG1,
FXR1, BST2, HSPA1A, MAGED2, AHSA1, PLAC8, PSAT1, NUDT4, NUDT3, AKAP9, OSER1, RNF44, HSD17B11, HINT1, CCNG2, AURKA, HECA, TRIM26, PNPLA4, TOB1, ASPN, MOAP1, BEX3, SAP18, COBLL1,
DDIT4, PLBD1, PENK, MAPK1IP1L, NCOA2, BAG3, SLC2A10, SULT1A1, MDK, UBR2, BASP1, UBB, IGBP1, ACKR3, TPBG, TMEM47, GLS2, STC2, TXNIP, TRAPPC2, TSPAN13, PPIG, CST3, ADGRG2, DDIT3,
RAD23B, GULP1, P4HA2, SEC16A, RABGAP1, RSL1D1, ST13, CHAC1, THUMPD1, HIGD2A, NOTCH1, FLOT2, AFF1, SELENBP1, RNASET2, NUPR1, HOXB7, KRT18, PIR, QPRT, FAM114A1, PPM1H, LBH, PLEKHB1, IRX5,
CITED2, DCP2, ANK3, FAM13B, ADIRF, FAM13A, SPINT2, ADI1, SESN1, COL2A1, CTSZ, ABCC4, KAT6B, SPR, PFDN5, CTH, EAPP, ABCG1, PRRC2B, ASNS, HSP90B1, S100P, C4BPA, CAPN6, YPEL5,
FAM149A, AOC1, GUCY1A1, HMOX1, DKK1, TNNT1, TAB2, PLLP, TNNC1, NMRK1, P4HA1, SNAP23, VAMP8, SLC22A1, ARMCX2, ECHDC2, EIF3F, TSPAN8, SELE, ESRP1, HSPB8, ALDH6A1, ARG2, AGR2, OFD1,
NSA2, HSPB1, BCAM, FAXDC2, SERPINH1, VCAM1, COL4A5, HSPA8, TCEAL9, TMSB15A, HPGD, HOXC6, UQCRB, SLC25A6, PLEKHF2, ERP29, RCN1, ODC1, ATP5MC2, ZNF589, PAK1, ZFAND1, FMO4, MRPL18, RBL2,
FAM53C, HSPD1, HSPE1, FOLR1, UBE2D3, GCC2, FBXL14, PROM1, HSP90AA1, NME4, ERBB3, SARAF, EIF3L, ANXA4, IFT20, ZNF394, LTA4H, HGD

Down-regulated or lower (250):
AADAC, ABLIM1, ACSL1, ADIPOQ, AGT, AHCYL1, AKAP12, AKR1B10, ALDH3A1, ALDOC, ALOX5, AMDHD2, ANGPTL4, ANK2, APMAP, AREG, ASPH, ATP6V1D, BHLHE41, C3, CA12, CALML3, CALML5, CCDC85B, CCDC86,
CCR2, CD36, CD44, CD79A, CD79B, CD9, CDC45, CDHR1, CENPU, CFD, CFI, CHGB, CHI3L1, CIDEA, CLCA2, CNN3, CORO1C, CPA3, CST6, CSTA, CTSB, CTSC, CUTC, CXCL1, CXCL2,
CXCL3, CXCL5, CYP1A1, CYP1B1, CYTL1, DCT, DDX10, DEFA5, DEFA6, DGKD, DHCR7, DNMT1, DPYSL3, DUOX2, DUSP4, DUSP5, E2F2, EDEM1, EGR1, ELOVL6, EML3, EMP3, ENAH, EPHB2, EPN2,
EREG, FABP4, FABP5, FABP7, FADS2, FASN, FGFBP1, FNDC3B, FOSL1, GATM, GEM, GINS1, GINS2, GLIPR1, GPM6A, GREM1, GRIA2, GRWD1, GSTT1, HBEGF, HGF, HK2, HMGCS1, HOPX, HS2ST1,
HSD11B1, ID4, IDI1, IER3, IGFBP5, IKBKE, IL13RA2, IL1RAP, INHBA, INHBB, INSIG1, IPO13, JAG1, KANK1, KCNN4, KLF6, KRT1, KRT14, KRT15, KRT23, KRT6B, KRT81, LGALS3, LHFPL6, LIF,
LIMA1, LIPA, LIPG, LMCD1, LPXN, LRP4, LRP8, LSS, MAP7D1, MARCKSL1, MCM3, MCM4, MCM6, MCUB, MET, MMD, MMP1, MMP7, MPHOSPH6, MS4A1, MSMO1, MT1H, MT1X, MYC, NCAM1,
NMB, NOC3L, NOP56, NRCAM, NT5DC2, NTRK2, NUP85, NXT1, OLFM4, OPHN1, OSBPL10, OXLD1, PANK2, PAQR4, PAX5, PCNA, PCOLCE2, PCSK1, PDLIM3, PEG10, PHLDA1, PHLDA2, PIM1, PLAT, PLAU,
PLIN2, PLN, PMP22, POLE2, POLR3G, POU2AF1, PRSS3, PTGER2, PYGB, QPCT, REG1A, REG1B, REG3A, RELB, RFTN1, RHOBTB3, RIN2, RRP15, RUBCNL, RUFY3, S100A2, S100A8, SCAND1, SCD, SCD5,
SCG2, SCG5, SCGB2A2, SDC4, SERPINB2, SERPINB5, SERPINE1, SERPINE2, SFRP1, SIRPA, SLC16A6, SLC39A8, SOBP, SOX9, SPARC, SPHK1, SPON1, SPP1, SPRR1B, SQLE, SRM, SRPX, STX1A, TCF4, TCL1A,
TFF1, TFF3, TFRC, TIPARP, TKTL1, TM4SF1, TMEM123, TMEM158, TMEM165, TNC, TNFRSF12A, TNIK, TPD52, TRIB2, TRIM9, TUBB2A, TYRP1, UAP1L1, UPP1, VCAN, VEGFA, VEGFC, WASHC4, XYLT1, ZBED2
